Organism: Rattus norvegicus
Source: Enrichr library DrugMatrix
Set type: genes differentially expressed in rat or human cells and tissues after a compound
Resource: https://ntp.niehs.nih.gov/drugmatrix/

Up-regulated or higher (294):
Dpyd Smim14 Hsd17b12 Acaa1b Eif2s2 Clk3 Bet1 Rpl6 Gdi2 Csde1 Wbp1l Lamp1 Slc38a3 Pcbp1 Pnp Cdh17 Sult1a1 Acox1 Hspe1 Plpbp Cd74 Timm10 Dgat2 Ak2 Uqcrh
Pdia4 Atp5f1a Abi1 Ahcy Rapgef4 Enpp2 Stbd1 Esd Rps6 Akr7a3 Retreg1 Eif5b-ps1 Map2k5 Psmd13 Ece1 Adtrp Alas1 Dazap1 G3bp2 Prodh1 C10h5orf15 Chordc1 Retsat Tmem135 Acsl1
Abcc2 Sar1b Jade1 Cpt1a Insig2 Adora3 Minpp1 Sult1e1 Ftcd Psma1 C1qc Akr1c14 Fgf9 Rsl1d1 Fbxw5 Vps26a Son Ldha Lcat Hsd17b6 Hspb8 Mgp Abcb11 Trappc13 Uox
Psmc1 Dnaja2 Ltap1 Cox7b Psmb7 Kdelr2 Copa Cept1 Eif2s1 Gch1 Bkgd Cyp2c6 Nlgn2 Sds Dstn Mal2 Nploc4 Ppcs Hadhb Marchf6 Ppif Psmd5 Mtss1 Atp5mf Arap1
Dhtkd1 Ppp1cb Icam1 RT1-Da Vegfa Pfdn5 Glyatl2 Ldhal1 Cxcl9 Isca2 Serpina3m Rps8 Phlda3 Ubqln1 Decr1 Acp2 Bag3 Rbm39 Pxmp4 Rpsa Cldnd1 Tmed9 Mrpl18 Timm8a1 Tubb4b
Bnip3l Dpys Nqo1 Pah Tfam Serp1 Hsd17b10 Crot Rack1 Cmbl Ube2b Hspa8 Hmgn1 Mlycd Pnpla2 Ccdc47 Use1 Dcxr Hprt1 Dmgdh Ran Psmb4 Pold4 Ndfip1 Chpt1
Nr0b2 Rtcb Vps25 Glod5 Mpnd Grpel1 Gnpnat1 Aspg Cdc50a C3 Gls2 Kdelr1 Wapl Sephs2 Canx Cyp2c22 Sypl1 Hadh Cmpk1 Rad23b Ppp1r3c Irak1 Psmd3 Dusp3 Ankrd13c
Lamp2 Psmc2 Timm13 Txndc15 Zc3h15-ps3 Pgrmc1 Pccb Tmem150a Tbce Hspa5 LOC679725 Tcp1 Sec23b Cpt2 Gamt Ephx1 Ppa1 Ubl3 Arl6ip5 Rps19 Slc38a2 Selenop Spp2 Uso1 Slc25a25
Sult2a1 Rab5if Pon2 Slc46a1 Cyb5a Psmd9 Psmd12 Pon1 Tmem205 Hmga2 Cyp2c11 Vmp1 Nfe2l2 Mfsd2a Tbca Zfp354a Tmem14c Rpl10 Cltc Npm1 Srsf11 Ethe1 Ndufa5 Cox7a2l Asgr2
Cpeb4 Serpina10 Tsku Ptpn21 Tgoln2 Tmed7 Rbis Ctsl Fmo3 Rida Cyp3a9 Tm9sf2 Rnf139 RGD1564906 Atp5mc3 Mrps23 Osgin1 Acadm Sdf4 Nr1i2 Atp1b1 Rmdn3 Psmd2 Apoa2 Gclc
Sdhb Aldh3a2 Psmb3 Acadvl Tat Ppp2ca Acaa2 Lipc Bpnt1 Phb2 Tmed2 Rhoa Igfbp3 As3mt Msrb1 Psma5 Cyp3a23-3a1 Cyp1a2 C17h6orf62-ps1 HIAT1 Nudt7 Chchd3 Rpl23 Psme4 Tmem256
Copb2 Acads Tp53i13 Serping1 Tnfrsf12a Tns1 Gpat4 Eif4a1 UGT1A6 Hacl1 Cbs Uba2 Rpl12 Psma4 Sec22b Gadd45a Anp32a Selenbp1 Cyp1a1

Down-regulated or lower (306):
A2m, Abhd14b, Abtb2, Acadl, Acat1, Acly, Acp3, Acss2, Acta2, Adh1c, Adipor2, Agxt2, Akr1a1, Akr1d1, Alad, Anapc11, Anapc5, Ang, Anpep, Apcs, Apoa1, Apoa5, Apoc1, Apoe, Arg1,
Arhgef19, Asgr1, Asic3, Atp5f1c, Atp5mc1, Atp5pb, Atp5po, Avpr1a, Baat, Bach1, Bckdhb, Bri3, Bsg, C1s, C4bpa, C4bpb, C9, Ca3, Capn15, Carhsp1, Cavin3, Ccl6, Ccs, Cd14, Cd302,
Cd99l2, Cdc42, Cdh1, Cdo1, Cela1, Ces1c, CES5, Cideb, Cisd1, Cisd3, Cldn3, Clpx, Clu, Comt, Cope, Copz1, Cox14, Cp, Cpb2, Cpn1, Crym, Csad, Cstb, Cth, Ctsc,
Ctsh, Cuta, Cxcl12, Cyp2a2, Cyp2e1, Cyp51, Cyp7a1, Dapk1, Ddc, Depp1, Dhrs1, Dio1, Dlc1, Dnase1l3, Dnpep, Dusp2, Ebp, Echdc1, Echs1, Eef1b2, Ehhadh, Ei24, Emc3, Enpp3, Ephx2,
Erp29, F10, Faap24, Fabp1, Fabp7, Fads1, Fads2, Fasn, Fbxo9, Fdft1, Fetub, Fgb, Fkbp1a, Fmo1, Foxa3, Fth1, Furin, Fzd5, G6pc1, Gadd45gip1, Gbe1, Gc, Gck, Gdf15, Ghdc,
Gk, Gldc, Glul, Gnmt, Grhpr, Gsta3, Gstt3, Hao2, Hhex, Hmgcs1, Hp, Hpn, Hrg, HSD3B, Hspb3, Iah1, Ibsp, Idi1, Itih3, Itih4, Kat2b, Katnbl1, Kcna2, Khk, Kmo,
Kmt2b, Kynu, Lage3, Laptm4b, Lhfpl3, Lhpp, LOC120101643, Macrod1, Mag, Masp2, Mat1a, Mgat3, Mgat4b, Mgmt, Mif, Mrfap1, Mrpl17, Mrpl43, Mrps12, Mrps5, Msmo1, Mtarc1, Mtarc2, Mtch2, Mvd,
Mvk, Myadm, Naxe, Ndufaf8, Ndufb11, Ndufb7, Ndufb8, Ndufs2, Ndufs7, Nipsnap1, Nipsnap3a, Nit1, Nme2, Nme3, Nptxr, Nr1h4, Nrep, Nsdhl, Oaf, Olig1, Orm1, Otc, Pabir1, Papss1, Park7,
Pck1, Pecr, Pemt, Perp, Pex19, Pgap6, Pigr, Pkdcc, Pklr, Plau, Plbd1, Pld2, Plg, Pmvk, Polr2i, Popdc2, Ppdpf, Prdx1, Prdx2, Prodh2, Prph, Prpsap2, Psmb10, Psmd11, Psme1,
Ptgr1, Pth2r, Pts, Pttg1ip, Pyroxd2, Rai14, Rarres2, Rdh11, Rdh5, RGD1561181, RGD1565157, Rnase4, Rnf128, Rnls, Rpl18, Rpl39, Rps10, Rps11, Rps15, Rrp7a, S100a16, S100b, Sars1, Sc5d, Scn4a,
Sdc2, Serpina3c, Serpina3n, Serpina7, Serpind1, Serpini2, Sert1, Shmt2, Slc10a1, Slc19a2, Slc22a18, Slc22a7, Slc25a30, Slc40a1, Slc5a7, Slc6a13, Slc6a18, Smad5, Smpd1, Snw1, Sod1, Spon2, Srd5a1, Stac3, Stat3,
Stmp1, Sub1, SULT1C1, Tcea3, Tceal9, Tgm2, Thada, Tmbim6, Tmem176a, Tmem50a, Tnf, Tnfrsf9, Tprg1l, Tpt1, Tram1, Trappc1, Tsc22d1, Tst, Txn1, Txnip, Ugp2, Upb1, Uqcc2, Vps29, Vps51,
Vtn, Xirp1, Yipf1, Ypel3, Ywhag, Zeb1

Gene set: Safrole-488 mg/kg in Corn Oil-Rat-Liver-0.25d
